Silenced gene: DHX38
Species: Homo sapiens
Database: CM4AI KOLF21J CRISPRi Gene Perturbation Atlas, Harmonizome

Up-regulated genes (263):
AADACL3, ABCB1, ABCG4, ABLIM1, ABRA, ACADM, ACSS2, ACVRL1, ADAM20, ADAMDEC1, ADGRL1, AJM1, AKR7L, ALOX5AP, ALPL, AMBP, ANKRD11, ANKRD49, ANO3, ANXA5, APBB1, APOL1, ARHGAP40, ASTL, ATOH7,
ATP6V1E1, BHLHA15, BMP3, BMP8B, BTNL2, C17orf107, C17orf114, C2CD3, C2CD4A, C5orf46, C6orf58, C9orf152, CACNB2, CALHM5, CAMK1G, CASQ1, CD1D, CD200R1L, CD34, CD6, CD8A, CDH19, CETP, CHRNA5, CHRNA6,
CLEC18C, CLSTN3, CLTA, COLGALT1, CPA2, CPLX4, CRX, CTCFL, CTSW, CYP2J2, DCST1, DDTL, DEPP1, DKC1, DMRTB1, DOLPP1, EBF4, EIF4G3, ENDOD1, ENKD1, EPB41L2, ERV3-1, ERVMER34-1, ERVV-1, ERVW-1,
FAIM2, FCER2, FGF6, FLT3LG, FZR1, GALNT15, GDPD1, GJA3, GJB1, GJB3, GJB5, GLCE, GOLGA6C, GP1BA, GPD1, GPR33, HBS1L, HCLS1, HK3, HORMAD1, HRH2, HRH4, IL16, IL37, INIP,
INSL6, IQCM, IRGM, IRX3, IRX5, ITGAL, ITGB3, JADE2, KHDC3L, KLHDC1, LDHA, LEF1, LEKR1, LMAN1L, LMX1B, LRRC31, LST1, LTN1, LY6H, MAFB, MAGEA2, MESP1, MKNK2, MMP3, MNX1,
MRGBP, MRPL18, MS4A5, MUSK, MYCT1, MYEOV, NAPSA, NCAPG2, NCCRP1, NDRG1, NLRP6, NOTCH2NLR, NPC1L1, NPIPB7, NPSR1, NR4A2, NUPR1, OR2AG2, OSR2, OTOA, OTP, OXGR1, OXT, P2RY13, P2RY6,
P4HA3, PANO1, PBXIP1, PCDHA1, PHOX2A, PIGM, PIWIL1, PLEKHG4B, PLIN4, POGK, POLR1B, POT1, PRAP1, PRDM10, PRICKLE4, PROKR2, PRR15L, PRSS54, PSMC5, PTPN20, PTPRM, RAC3, RASAL3, RBM34, RBM46,
REM2, RGL4, RNF227, ROM1, SAMD11, SCAMP3, SCIN, SCN2B, SCUBE3, SEC23B, SERPINE3, SETD4, SIX2, SLA, SLC10A3, SLC12A7, SLC15A5, SLC25A12, SLC28A1, SLC7A9, SLITRK1, SMCP, SMPD3, SMTNL2, SNRNP48,
SNU13, SPRR2D, SRR, STKLD1, STRIT1, SYNGR4, TAS2R31, TBC1D3L, TCF24, TERT, TEX13C, TEX53, TFAP2E, TFR2, THADA, THEM6, THOC7, THRSP, TINCR, TMEM198, TMEM204, TMEM212, TMEM238L, TMPRSS11A, TMPRSS7,
TNFRSF19, TNIP3, TOMM5, TRPM8, TSGA13, TTLL12, TTLL2, TYR, UBE2U, UNC93A, UPK3B, UPK3BL2, UQCR11, URB1, UTS2B, VCX, VEGFD, WAS, WDR59, WDR87, WFDC9, YME1L1, ZAP70, ZC3H12D, ZEB2,
ZFTRAF1, ZIC4, ZMYND15, ZNF23, ZNF319, ZNF605, ZNF611, ZNF648, ZNF677, ZNF841, ZNF98, ZPBP, ZW10
